Organism: Mus musculus
Source: Enrichr library RNAseq Automatic GEO Signatures Mouse
Set type: genes differentially expressed between conditions of a GEO RNA-seq study

Up-regulated or higher (250):
Cand2, Eno3, Pygm, Dmpk, Ciroz, Tspan3, Cdk16, Akr1b1, Tfeb, Atp6v0e2, Card19, Dnase1l1, Mospd1, Pdlim7, Kifap3, Ehbp1l1, Ubxn2a, Jph1, Cfl2, Ppp3cb, Rhoq, Pbxip1, Btbd1, Synpo2l, Synpo,
Lrrc20, Fry, Phkb, Prrx1, Satb1, Agl, Msrb3, Rcsd1, Mef2c, Golga4, Mrps23, Bckdk, Serpinb6a, Cux1, Rtn2, Setd7, Fabp4, Cd24a, Thap12, Unc45b, Myom2, Phka1, Sptb, Pde7a, Clip4,
Strn3, Trip10, Kpna3, Fundc2, Adsl, Dst, Des, Synm, Arl2, Hoxa10, Ckap5, Cep104, Sugp2, Hspb6, Arl2bp, Mettl22, Reep1, Cul5, Pfkm, Cystm1, Dennd4b, Phldb1, En1, Vdac3, Ank,
Selenow, Cstpp1, Fem1a, Pdlim5, Rbm38, Gsn, Mypn, Mllt3, Lamb2, Timm17a, Mapk12, Gys1, Ubac1, Map4, Csde1, Anapc5, Casz1, 1700025G04Rik, Castor2, 2310022A10Rik, Asb8, Fhl1, Pkm, Rgmb, Asb12,
Lbx1, Rragd, Gls, Cacna2d1, Nipsnap2, Dctn1, Ttll7, Paip2b, Bin1, Krabd3, Cavin1, Rilpl1, Uts2r, Dtna, Aldoa, Sccpdh, Amz2, Coro6, Ehd2, Hoxa13, Prkcq, Egln1, Rabgef1, Scn4a, St3gal2,
Ablim2, Ube2b, Drap1, Ybx3, Slc44a2, Myadml2, Pde4dip, Amotl1, Bzw2, Tmem38a, Pkia, Anp32e, Eif1ax, Smyd1, Speg, Pdzd2, Ube2d1, Iftap, Cacnb1, Dnajc27, Ipo13, Smarcd3, Pink1, Sgcb, Fbxo40,
Fxr1, Gyg1, Plec, Mast2, Asb5, Usp28, Cyb5r1, Srl, Zbtb47, Tmod1, Kpna1, Acyp2, Ppip5k1, Ankrd9, Arl6ip5, Ppp2r3a, Stim1, Kctd9, Zfp106, Hoxc10, Ahnak, Limch1, Asph, Lamc1, Tnik,
Gapdh, Vdac1, Ptp4a3, Rps6ka2, Capn3, Nexn, Slc16a3, Pfn2, Tmem109, Rab11fip3, Tmod4, Ksr1, Hif1an, Hoxa11, Slc25a12, Tpm1, Popdc3, Epm2a, Gnpat, Ppp1r12b, Dnajb5, Bod1, Reep5, Klc2, Gpc1,
Camk2g, Hoxd8, Slc25a4, Snta1, Prkaa2, Foxo4, Stac3, Atp1a2, Mlxip, G6pc3, Tln2, Klhl41, Sox6, Cuzd1, St3gal6, Spag9, Hspb3, Tuba4a, Popdc1, Gstm5, Vezf1, Camk2a, Mstn, Prkab2, Gpi1,
H1f9, Hoxd10, Parvb, Synpo2, Cuedc1, Scn1b, Ly6c1, Pja2, Ltbp3, Myom1, Cacng6, Amot, Cryab, Adss1, Phtf2, Rab12, Cap2, Uaca, Hoxa9, Ap1s2, Pstpip2, Mbnl1, Map3k20, Gm9821, Tigar

Down-regulated or lower (250):
Pcyt2, Arpc5, Pafah2, Cyb5a, Rnf103, Slc19a2, Ctsz, F10, Stard10, Erap1, Plxnb2, Sgms2, Cers2, Pygl, Bkgd, Slc25a15, Ganab, Rcl1, Rab8a, Sdc1, Hebp1, Tlcd1, Reep6, Afmid, Dcxr,
Fuca1, Mcfd2, Ddt, Acsl5, Pon1, Slc12a7, Gjb1, Pecr, Ptprf, Pgrmc1, Slc25a13, Slc25a1, Sema4g, Ebp, Pex11g, Iqgap2, Glud1, Ftl1, Dpyd, Gnai3, Lrrc3, Rufy3, Nadk, Slc6a13, Pxdc1,
Dstn, Scly, Idh1, Mims2, Ctnnd1, MARC2, Cdh2, Vkorc1, Abca6, Fpgs, Atp11c, F5, Mtpn, Pcdh1, Shpk, Pid1, Rab43, Tcn2, Aco1, Asl, Sepsecs, Pemt, Cap1, Abca3, Qprt,
Lcat, Hsd3b7, Abat, Tprkb, Tmbim6, Pdia4, C4bp, Hyal2, Sft2d2, Glyctk, Vtn, Alcam, Slc35a3, Aldh2, Fmo5, Abcc3, Dsg2, Mgst1, Man1a, Ttpa, Derl2, Rgl3, F11r, Aldh8a1, Cyp2c23,
Sfxn1, Smoc1, Hp, Btd, Cldn12, Psen2, Nipsnap1, Masp1, Gpld1, Cebpa, Cfh, Man2b2, Mmp19, Lcp1, Clmn, Prkcsh, Shmt1, Fgfr4, Sirt7, Mthfd1, Slc67a1, Nectin3, Epha1, Rarres2, Fcgr2b,
Fggy, Gcdh, Tmem205, Ceacam1, Gne, Gstz1, Cfb, Man2a1, Cd302, Sec16b, Klkb1, M6pr, Smarcd2, Lipa, Cyp2d22, Twf1, Adh1, Shmt2, Bcar3, H2-Q10, Inhca, Bglap3, Trf, Hacd2, Hsd11b1,
Rida, Serp1, Cfl1, Sephs2, Ass1, Il1rap, Col18a1, Bag4, Tspan12, Gjb2, Cox6a1, Faah, Slc17a5, Nat2, Xylb, Agt, Qng1, Sdr42e1, Ccs, Rnf149, Fads1, Ctsh, Lsr, Nit2, Pde3b,
C3, Fah, Hal, Sardh, Masp2, Igfbp4, Scp2, Cdo1, C1rl, Prrg1, St3gal4, Apoc4, Ammecr1l, Dhtkd1, Apoe, Ptprd, F2, Cp, Rrbp1, Aldh1l1, Nherf1, Serpinc1, Aldh7a1, Ctso, Helz2,
Ahcyl, Cgnl1, Atxn7l3b, Adh5, C4b, Msra, Traf4, Slc31a1, Nrn1, C8g, Dap, Retreg2, Iah1, Sord, Sptbn2, Nr5a2, Pbld2, Hpn, Ak3, Fam91a1, Selenop, Cyp4f13, Upb1, Gsta3, Nsmf,
Stat2, Agpat2, Lgals9, Igf1, Pdcd6, Sec24d, Slc6a12, Gstt1, Stard5, Dhcr24, Ptbp1, Csk, Slc25a10, Fkbp2, Abhd14b, Arhgap42, Zdhhc9, Proz, Hagh, C130074G19Rik, Galm, Prelid1, Gpx1, Hoga1, Iyd

Set: Fenofibrate Prevents Skeletal Muscle GSE107470 1
Study: GSE107470
